Set: BRD-K15419449_-666_MCF7_24.0_h_10.0_um
Species: Homo sapiens
Database: Harmonizome dataset LINCS L1000 CMAP Signatures of Differentially Expressed Genes for Small Molecules
Set type: small molecule perturbation
Association: gene-small molecule associations by differential expression of gene following small molecule perturbation
Measurement: gene expression by L1000 assay

Increased expression (38):
- VEGFA (vascular endothelial growth factor A)
- IFI27 (interferon alpha inducible protein 27)
- BEX4 (brain expressed X-linked 4)
- IGKV4-1 (immunoglobulin kappa variable 4-1)
- PLPP3 (phospholipid phosphatase 3)
- DDIT4 (DNA damage inducible transcript 4)
- A2M (alpha-2-macroglobulin)
- ATP6V1D (ATPase H+ transporting V1 subunit D)
- ABCA8 (ATP binding cassette subfamily A member 8)
- IGFBP7 (insulin like growth factor binding protein 7)
- PLN (phospholamban)
- ATF3 (activating transcription factor 3)
- KRT6B (keratin 6B)
- FN1 (fibronectin 1)
- SNAI2 (snail family transcriptional repressor 2)
- FST (follistatin)
- BHLHE41 (basic helix-loop-helix family member e41)
- RHOB (ras homolog family member B)
- AKAP12 (A-kinase anchoring protein 12)
- 1060P11.3
- ARMCX2 (armadillo repeat containing X-linked 2)
- GPR37 (G protein-coupled receptor 37)
- GPM6B (glycoprotein M6B)
- MAN1A1 (mannosidase alpha class 1A member 1)
- MMP9 (matrix metallopeptidase 9)
- SCG5 (secretogranin V)
- THBS2 (thrombospondin 2)
- PDLIM3 (PDZ and LIM domain 3)
- G0S2 (G0/G1 switch 2)
- RFTN1 (raftlin, lipid raft linker 1)
- RNASE1 (ribonuclease A family member 1, pancreatic)
- UPP1 (uridine phosphorylase 1)
- DEPP1 (DEPP autophagy regulator 1)
- PLIN2 (perilipin 2)
- LY96 (lymphocyte antigen 96)
- ENPP2 (ectonucleotide pyrophosphatase/phosphodiesterase 2)
- GATM (glycine amidinotransferase)
- APOD (apolipoprotein D)

Decreased expression (20):
- UBE2S (ubiquitin conjugating enzyme E2 S)
- RNH1 (ribonuclease/angiogenin inhibitor 1)
- EVL (Enah/Vasp-like)
- SLC39A6 (solute carrier family 39 member 6)
- PIEZO1 (piezo type mechanosensitive ion channel component 1 (Er blood group))
- SUV39H1 (SUV39H1 histone lysine methyltransferase)
- CD81 (CD81 molecule)
- SFRP1 (secreted frizzled related protein 1)
- HSPH1 (heat shock protein family H (Hsp110) member 1)
- CASP2 (caspase 2)
- DNAJA1 (DnaJ heat shock protein family (Hsp40) member A1)
- PDXK (pyridoxal kinase)
- TCN1 (transcobalamin 1)
- PRKCD (protein kinase C delta)
- NPDC1 (neural proliferation, differentiation and control 1)
- TTC3 (tetratricopeptide repeat domain 3)
- CCND1 (cyclin D1)
- NR2F2 (nuclear receptor subfamily 2 group F member 2)
- LTBP3 (latent transforming growth factor beta binding protein 3)
- KIF20A (kinesin family member 20A)
